Organism: Mus musculus
Source: Enrichr library RummaGEO DrugPerturbations 2025
Set type: genes differentially expressed after treatment with a drug or compound
Resource: https://rummageo.com/

Up-regulated or higher (586):
Aacs, Aars1, Abcd1, Abcf2, Abcg1, Abi3, Ccr10, Acsl5, Actr3, Actr8, Adam15, Adamts9, Adgre1, Adrm1, Aen, Aftph, Aga, Aida, Aif1, Akr1b1, Akt2, Aldh18a1, Aldh1l1, Alg1, Alk,
Alx3, Amigo2, Amn, Ankrd13a, Ap3m2, Ap5b1, Apbb1ip, Apeh, Hap1, Apmap, Apod, Apol6, Arap3, Arf3, Arfgap2, Arfip2, Arhgap25, Arhgap4, Arhgap45, Arhgdib, Arhgef3, Arpc1b, Ascc3, Asdurf, Ass1,
Atf5, Aup1, Axl, B2m, Bcl3, Bcl6, Bid, Bin2, Bloc1s6, Bmp10, Brd2, Bst2, Btk, Btn1a1, C1qa, C1qb, C1qc, Calr, Capg, Card9, Cars1, Casp8, Ccdc102a, Ccpg1, Cct3,
Ccz1, Cd180, Cd1d1, Cd200, Cd244a, Cd274, Cd34, Cd37, Cd48, Cd52, Cd72, Cd84, Cd9, Cd93, Cdca5, Cds1, Cenpe, Cep76, Chac1, Chpf, Cirbp, Ciz1, Cldn5, Clec7a, Clptm1,
Clu, Cmpk2, Cmtr1, Cnpy3, Cnpy4, Col4a1, Col4a2, Corin, Coro1a, Cotl1, Cox18, Cpne4, Cpsf2, Crh, Cspg5, Cst7, Ctsb, Ctsd, Ctsz, Ctu2, Cwf19l2, Cxcl13, Cxcr5, Cyp19a1, Daglb,
Dbf4, Dbnl, Dcaf5, Ddit3, Ddx20, Ddx21, Ddx24, Ddx3x, DEFB128, Dek, Dgcr2, Dhx58, Dmap1, Dmtn, Dnajc11, Dnm2, Dock2, Dock8, Dpf2, Dph7, Dtx1, Dtx3l, Dusp28, Dusp5, Dusp6,
Ecscr, Edem1, Eef2kmt, Efl1, Eftud2, Ehd4, Eif2ak2, Eif2b2, Eif3d, Emc1, Endou, Entrep1, Epha2, Erap1, Esam, Espn, Esyt1, Etnk1, Evi2b, Exosc10, Exosc4, F11r, Fam110b, Fam111a, Fam167a,
Fam50a, Fas, Fbxo39, Fcer1g, Flt4, Flvcr1, Fmnl1, Fxyd1, Fyb2, G3bp2, Gaa, Gad2, Galnt1, Galr3, Gba1, Gcnt1, Ggt5, Ggta1, Ghdc, Glipr1, Gm14569, Gna15, Gngt2, Gnl2, Gns,
Gosr2, Got2, Gpn2, Gpr152, Gpr179, Gpr84, Gpx3, Grina, Grk6, Grn, Gsk3a, Gtpbp1, Gusb, H13, H1f2, Haus4, Havcr2, Hcar2, Hcls1, Hdac1, Herc3, Herc6, Hexim2, Hfe, Hk1,
Hk2, Hk3, Hmox1, Hnrnpa1, Hnrnpd, Hnrnpdl, Hspb6, Hspb8, Htr1a, Hyou1, Idnk, Ido2, Ifi44l, Ifih1, Ifit2, Ifrd1, Ikzf1, Il17ra, Il18bp, Il21r, Il2rg, Inpp5d, Ip6k1, Irag2, Irf2,
Irf5, Irf7, Irf8, Irf9, Isg15, Isoc1, Itfg2, Itgam, Itgax, Itgb2, Itgb5, Itm2b, Jag2, Kars1, Kat2a, Kat8, Kbtbd4, Elk3, Klhl22, Klhl33, Klhl6, Kynu, Lamp2, Laptm5, Lcat,
Lcp2, Ldha, Leap2, Leprotl1, Lgals3bp, Lgals8, Lgals9, Lgi4, Lgmn, Lig1, Limd2, Lmo2, Lpcat1, Lpxn, Lrp2bp, Lrpap1, Lrrc41, Ltbr, Ltk, Ly6e, Ly9, Lypd6b, Mab21l2, Mall, Map2k1,
Mars1, Mas1, Mcfd2, Mcm3, Mcm6, Mdm2, Meikin, Mesd, Mfng, Mical1, Milr1, Minar2, Mmrn2, Mrap2, Mrpl38, Msn, Mtarc2, Psap, Mthfr, Mtmr11, Mx1, Myh7, Myl7, Myo1a, Myo1f,
N4bp3, Naa80, Nampt, Nanos1, Ncf1, Nckap1l, Ncstn, Nherf4, Nmt1, Noc2l, Nod1, Nod2, Nono, Nos3, Nosip, Nploc4, Npr1, Npsr1, Nsg2, Nsrp1, Nub1, Nudcd3, Nup62, Nup88, Ogg1,
Olfml3, Os9, Osm, Otud5, P2ry6, Pald1, Parp10, Parp3, Parvg, Pbxip1, Pcdhac1, Pced1b, Pcgf5, Pcsk1, Pdrg1, Pdyn, Pecam1, Penk, Pes1, Pgghg, Pgs1, Pik3ap1, Pilra, Pitpnm1, Pkn3,
Pla2g15, Plcg2, Pld4, Plek, Plin2, Plscr3, Pmepa1, Pmm2, Pnkp, Pnpt1, Polr2b, Ppa1, Ppm1g, Ppm1k, Ppt1, Prcp, Prkab1, Prkrip1, Cap1, Psd4, Psmb10, Psmb8, Psmb9, Psmd1, Psmd11,
Psmd2, Psmd3, Psme1, Ptbp1, Ptpn1, Ptpn12, Ptpn6, Ptpn7, Ptprc, Ptprcap, Pxylp1, Pym1, Qars1, Qpctl, Qsox1, Rab8a, Rac2, Rad23b, Rad9a, Rae1, Rai14, Ralb, Rars1, Rasip1, Rbbp8,
Rbm43, Rcc2, Rd3, Rgs13, Rhbg, Rhoc, Rigi, Rnf114, Rnf225, Rnf31, Rpap3, Rpn1, Rpn2, Rps27a, Rras, Rrs1, Rtl5, Rtp4, Samd14, Samd3, Samd9l, Sar1a, Sart3, Sash3, Scap,
Cd36, Scarb2, Scfd1, Scn2b, Sco2, Sdc3, Secisbp2, Selenow, Sema3g, Sema4b, Sema4c, Septin6, Serpinb13, Sfrp1, Sfxn3, Sgcb, She, Shfl, Shisa5, Sil1, Sipa1, Skap1, Slamf9, Slc11a1, Slc12a4,
Slc14a1, Slc16a3, Slc1a4, Slc1a6, Slc25a22, Slc25a34, Slc40a1, Slc44a3, Slc7a8, Lat2, Smg5, Smpdl3a, Snapc2, Spink2, Spon1, Sppl2a, Spsb1, Sqstm1, Srarp, Srf, Ssmem1, St3gal5, Stat1, Stat2, Stat3, Sting1,
Stk31, Stk40, Sugp1, Sulf1, Sumf1, Sumf2, Supt16, Syn2, Syvn1, Tac1, Tac2, Tagln2, Tap1, Tap2, Tapbp, Tbk1, Tchp, Tdrd7, Tes, Tex12, Tgfb1, Tgfb3, Thumpd1, Tifab, Tigd2,
Tlk2, Tlr2, Tm6sf1, Tmbim6, Tmed10, Tmed9, Tmem119, Tmem132e, Tmem171, Tmem184b, Tmem238, Tmem88, Tmem9, Tnf, Tnfaip1, Tnfrsf12a, Tnfsf8, Tom1l2, Tomm70a, Topors, Tor4a, Lcp1, Tpm3, Tpx2, Traf3ip3,
Trh, Trib3, Trim21, Trim26, Trim28, Trim55, Trim56, Tspo, Tssc4, Tuft1, Twf2, Tyrobp, Uba1, Ubap1, Ube2l6, Ufd1, Uhrf1, Urgcp, Usp25, Vasp, Vnn1, Vps16, Vsir, Wdfy4, Wdr6,
Wdr75, Wfs1, Xaf1, Zbtb2, Zbtb22, Zbtb45, Zfp687, Zfpm1, ZNF358, Znfx1

Down-regulated or lower (228):
Abcd2, Acadsb, Acap2, Acsbg1, Acvr1c, Adgrb2, Adora2b, Agpat5, Ak4, Aldh5a1, Aldh6a1, Aldh7a1, Aldh9a1, Amot, Ank, Ap5z1, Aph1b, Apln, Appl2, Arb2a, Arhgap11a, Arl16, Armh4, Asrgl1, Atpsckmt,
B3gat1, Baalc, Bbox1, Camk2b, Cap2, Ca3, Ccdc136, Ccdc80, Cd38, Cdnf, Chd3, Chpt1, Cideb, Cntfr, Col27a1, Cpsf6, Cryz, Ctsk, Cybrd1, Cyp27a1, Dennd11, Dio2, Dip2b, Dipk2a, Dmac2l,
Drc12, Dusp15, Dzank1, Echdc1, Ect2l, Ednrb, Egfl6, Eif1ax, Emc8, Eps8, Eps8l3, Epx, Exd2, Fam228b, Fcho2, Fcrl2, Fn3krp, Fut8, G6pc1, Galc, Gatm, Gdpd4, Gipc2, Gja1, Gls,
Gng7, Gnpat, Gnpda2, Gpam, Gpat3, Gpatch11, Gpr137c, Grin2c, H6pd, Hibch, Hmgcll1, Igip, Igsf11, Il23a, Il36g, Imp4, Itgb4, Itm2a, Ivd, Jam2, Jph4, Kcnab3, Kcnj10, Kcnu1, Kctd21,
KIAA0930, Kif1c, Klhdc1, Kptn, Llgl1, Lrrn1, Macrod2, Magix, Magt1, Map4k4, Mapre2, Marchf8, Mcf2, Mcf2l, Metap1d, Mgat4c, Mgll, Micu3, Misp3, Mlc1, Mmut, Mro, Mturn, Mxd1, Myef2,
Myoc, Myorg, Nadk2, Nalf1, Ndc1, Ndfip2, Ndp, Ndrg1, Nipa1, Nkain1, Nkain4, Nkd1, Npffr1, Nrep, Nsmf, Ntrk2, P2ry1, Palm3, Panx2, Pcdha9, Pcyox1l, Pex5l, Pgm2l1, Piga, Plcxd2,
Pltp, Polr3k, Ppp1r1b, Ppp1r3g, Prr5l, Prtn3, Ptgr2, Pus7, Pygo1, Rab27b, Rac3, Rapgef4, Rbm45, Rcan3, Rhoq, Rlig1, Rnf141, Rsu1, S1pr1, Samd5, Sardh, Sbk1, Sc5d, Scrn3, Septin2,
Sfxn5, Sgms1, Sh3bp5, Sh3glb1, Sh3rf1, Sirt3, Slc12a2, Slc18b1, Slc22a5, Slc39a12, Slc41a1, Slc4a4, Slco3a1, Smyd1, Snai2, Snx18, Snx32, Sox12, Spock3, Spred1, Srd5a1, Sspn, Strbp, Sycp2l, Tardbp,
Tatdn3, Tbc1d12, Tbcel, Thap2, Tle2, Tm9sf3, Tmc7, Tmem117, Tmem14a, Tmem184c, Tmem229a, Tmprss5, Tpcn1, Tpmt, Tra2a, Trim58, Ube2h, Ucma, Unc13c, Usp44, Wars2, Wipi1, Xrcc3, Zc2hc1a, Zdhhc2,
Zfand1, Zfp579, Zranb2

Gene list: GSE152637 1 V 0 IMIQUIMOD MOUSE
Study: GSE152637
